Set: CPC001 HA1E 24H-sb 225002-10.0
Species: Homo sapiens
Database: Enrichr library LINCS L1000 Chem Pert
Set type: genes differentially expressed after treatment with a drug or compound
Resource: https://clue.io/

Up-regulated or higher (75):
HFE GYS1 ALG12 CTBP2 ELF5 TBC1D1 IMPG1 PPP2R5A IDUA ZRSR2 DPM2 KRT4 ENDOU UTP25 LMAN1 PAH ANXA7 DYRK2 IDS ADCYAP1 IGHM ZNF79 EIF2B3 HDAC6 MACF1
CD44 ZNF512B ZSCAN16 PEA15 MRPL15 RAD50 FAH CAPG ITGA2B ZSCAN12 ZNHIT3 CA4 ZPBP ZNF787 CCND2 SPICE1 GTF3C2 ABCA5 ZYX ADAM12 APAF1 ZNHIT2 CDC40 ZNF443 CDH17
ATP6V0A2 MLEC ZSWIM1 WASHC3 CDK17 OTOF FHL1 RB1 EPHA3 EPHX2 PRPF18 PCLAF DTNB ZNHIT6 UBR7 ZSCAN5A CEP104 TAF1A TPI1 TGFB2 ZNF783 ZZEF1 ATXN10 ZNF821 KCNF1

Down-regulated or lower (145):
- ABCC3 (ATP binding cassette subfamily C member 3)
- ACO2 (aconitase 2)
- ACRV1 (acrosomal vesicle protein 1)
- ACTB (actin beta)
- ADCY2 (adenylate cyclase 2)
- ADGRE3 (adhesion G protein-coupled receptor E3)
- ADRB1 (adrenoceptor beta 1)
- AICDA (activation induced cytidine deaminase)
- AKT1 (AKT serine/threonine kinase 1)
- ALDH18A1 (aldehyde dehydrogenase 18 family member A1)
- APC2 (APC regulator of Wnt signaling pathway 2)
- APMAP (adipocyte plasma membrane associated protein)
- APOBEC3G (apolipoprotein B mRNA editing enzyme catalytic subunit 3G)
- ARHGAP28 (Rho GTPase activating protein 28)
- ARHGAP35 (Rho GTPase activating protein 35)
- ARID5B (AT-rich interaction domain 5B)
- ARL4D (ARF like GTPase 4D)
- ASB8 (ankyrin repeat and SOCS box containing 8)
- ASMT (acetylserotonin O-methyltransferase)
- ASMTL (acetylserotonin O-methyltransferase like)
- ASPHD1 (aspartate beta-hydroxylase domain containing 1)
- ATF4 (activating transcription factor 4)
- ATG5 (autophagy related 5)
- ATP2B3 (ATPase plasma membrane Ca2+ transporting 3)
- ATP2C1 (ATPase secretory pathway Ca2+ transporting 1)
- BNC2 (basonuclin zinc finger protein 2)
- BORA (BORA aurora kinase A activator)
- BTD (biotinidase)
- C11orf71 (chromosome 11 open reading frame 71)
- C14orf93 (chromosome 14 open reading frame 93)
- C6orf62 (chromosome 6 open reading frame 62)
- CA12 (carbonic anhydrase 12)
- CALCB (calcitonin related polypeptide beta)
- CALM1 (calmodulin 1)
- CALR (calreticulin)
- CALU (calumenin)
- CASKIN2 (CASK interacting protein 2)
- CBLB (Cbl proto-oncogene B)
- CCDC59 (coiled-coil domain containing 59)
- CCDC91 (coiled-coil domain containing 91)
- CCL18 (C-C motif chemokine ligand 18)
- CCNC (cyclin C)
- CD7 (CD7 molecule)
- CDC14B (cell division cycle 14B)
- CDH4 (cadherin 4)
- CDK16 (cyclin dependent kinase 16)
- CDKN2D (cyclin dependent kinase inhibitor 2D)
- CES3 (carboxylesterase 3)
- CHIC2 (cysteine rich hydrophobic domain 2)
- CILP (cartilage intermediate layer protein)
- CLCN7 (Cl-/H+ antiporter 7)
- CLEC16A (C-type lectin domain containing 16A)
- CLEC4A (C-type lectin domain family 4 member A)
- CNOT3 (CCR4-NOT transcription complex subunit 3)
- CNOT8 (CCR4-NOT transcription complex subunit 8)
- CNPY2 (canopy FGF signaling regulator 2)
- COCH (cochlin)
- COLGALT2 (collagen beta(1-O)galactosyltransferase 2)
- COQ8A (coenzyme Q8A)
- CREB1 (cAMP responsive element binding protein 1)
- CTDP1 (CTD phosphatase 1)
- CTDSP1 (CTD small phosphatase 1)
- CYP4B1 (cytochrome P450 family 4 subfamily B member 1)
- DAZAP1 (DAZ associated protein 1)
- DCK (deoxycytidine kinase)
- DDX3X (DEAD-box helicase 3 X-linked)
- DECR1 (2,4-dienoyl-CoA reductase 1)
- DFFB (DNA fragmentation factor subunit beta)
- DHX9 (DExH-box helicase 9)
- DICER1 (dicer 1, ribonuclease III)
- DNAJC9 (DnaJ heat shock protein family (Hsp40) member C9)
- DPT (dermatopontin)
- DSG2 (desmoglein 2)
- DUSP3 (dual specificity phosphatase 3)
- EGFR (epidermal growth factor receptor)
- ELAVL4 (ELAV like RNA binding protein 4)
- ENPP1 (ectonucleotide pyrophosphatase/phosphodiesterase 1)
- EPB41L1 (erythrocyte membrane protein band 4.1 like 1)
- FAIM (Fas apoptotic inhibitory molecule)
- FBXL12 (F-box and leucine rich repeat protein 12)
- FLAD1 (flavin adenine dinucleotide synthetase 1)
- FLJ42627 (uncharacterized LOC645644)
- FNDC4 (fibronectin type III domain containing 4)
- GABRB3 (gamma-aminobutyric acid type A receptor subunit beta3)
- GAPDH (glyceraldehyde-3-phosphate dehydrogenase)
- GRM4 (glutamate metabotropic receptor 4)
- GTF2H3 (general transcription factor IIH subunit 3)
- GTF3A (general transcription factor IIIA)
- GUCY1A2 (guanylate cyclase 1 soluble subunit alpha 2)
- GULP1 (GULP PTB domain containing engulfment adaptor 1)
- H2AX (H2A.X variant histone)
- HBS1L (HBS1 like translational GTPase)
- HNRNPH2 (heterogeneous nuclear ribonucleoprotein H2)
- IFI44L (interferon induced protein 44 like)
- IGFBP1 (insulin like growth factor binding protein 1)
- IL17RC (interleukin 17 receptor C)
- IL1A (interleukin 1 alpha)
- IL22RA1 (interleukin 22 receptor subunit alpha 1)
- IPO7 (importin 7)
- IQGAP1 (IQ motif containing GTPase activating protein 1)
- KCNK5 (potassium two pore domain channel subfamily K member 5)
- KDELR2 (KDEL endoplasmic reticulum protein retention receptor 2)
- KRT10 (keratin 10)
- KRT14 (keratin 14)
- LAGE3 (L antigen family member 3)
- LSR (lipolysis stimulated lipoprotein receptor)
- MAPKAPK2 (MAPK activated protein kinase 2)
- MCOLN1 (mucolipin TRP cation channel 1)
- MYL9 (myosin light chain 9)
- MYO10 (myosin X)
- NAV2 (neuron navigator 2)
- NAXD (NAD(P)HX dehydratase)
- NENF (neudesin neurotrophic factor)
- NET1 (neuroepithelial cell transforming 1)
- NIBAN1 (niban apoptosis regulator 1)
- NMT1 (N-myristoyltransferase 1)
- NOTCH1 (notch receptor 1)
- NPR2 (natriuretic peptide receptor 2)
- NR4A3 (nuclear receptor subfamily 4 group A member 3)
- NRP1 (neuropilin 1)
- NT5DC2 (5'-nucleotidase domain containing 2)
- NUS1P3 (NUS1 pseudogene 3)
- PGGHG (protein-glucosylgalactosylhydroxylysine glucosidase)
- POLB (DNA polymerase beta)
- PPFIBP2 (PPFIB scaffold protein 2)
- PPIA (peptidylprolyl isomerase A)
- PPP1R17 (protein phosphatase 1 regulatory subunit 17)
- PRCP (prolylcarboxypeptidase)
- PRKCI (protein kinase C iota)
- PSMD9 (proteasome 26S subunit, non-ATPase 9)
- PYY (peptide YY)
- RADX (RPA1 related single stranded DNA binding protein, X-linked)
- RECK (reversion inducing cysteine rich protein with kazal motifs)
- RPA1 (replication protein A1)
- RPAP1 (RNA polymerase II associated protein 1)
- SPAG7 (sperm associated antigen 7)
- STAMBP (STAM binding protein)
- STIMATE (STIM activating enhancer)
- TCERG1 (transcription elongation regulator 1)
- TIPARP (TCDD inducible poly(ADP-ribose) polymerase)
- TM9SF3 (transmembrane 9 superfamily member 3)
- TMED10 (transmembrane p24 trafficking protein 10)
- TMEM267 (transmembrane protein 267)
- TP53BP1 (tumor protein p53 binding protein 1)
- TWF2 (twinfilin actin binding protein 2)
